Organism: Homo sapiens
Source: Enrichr library LINCS L1000 Chem Pert
Set type: genes differentially expressed after treatment with a drug or compound
Resource: https://clue.io/

Up-regulated or higher (88):
KIF18B, YIPF1, NPM1, EIF5A, HSPA1L, JMJD7, COLGALT2, OPRPN, IDH3A, GPATCH1, CNOT8, DTNA, ITIH4, RASA1, NRXN2, SYTL2, TM4SF1, LOC145678, CMAS, NPAS2, NR3C1, MAPRE3, CDC14A, LILRB3, NFIB,
JUN, OR2B2, XIST, P2RY14, IGFBP1, ZKSCAN4, MTMR7, PPFIBP2, DNAH3, HTR3A, ATXN2L, LPCAT4, NPHS1, NOX4, ATP8B2, GABBR2, P2RY2, HUS1, ITGBL1, HUNK, NPR2, KCNMA1, ARHGAP33, MLNR, TMEM106C,
ICAM2, NAV2, KCNK1, RBCK1, RFC5, C5, TCF12, IFNGR1, ACOX1, SHTN1, NRP1, NCR3, CNOT3, KLHL20, CLN8, CXXC1, HNRNPA3, MAP2K2, NR4A3, GNAI3, HACL2, HOXA10, ZNF329, IL22RA1, DDB2,
HAVCR1, RAE1, TAF6, GNAT1, CCDC91, IFI44L, MEST, CALU, TM9SF1, TCP10L3, PPIA, PAGR1, TOP2A

Down-regulated or lower (103):
- RXYLT1 (ribitol xylosyltransferase 1)
- AOPEP (aminopeptidase O (putative))
- ACTB (actin beta)
- PLSCR3 (phospholipid scramblase 3)
- ANKRD10 (ankyrin repeat domain 10)
- DIAPH1 (diaphanous related formin 1)
- DSG2 (desmoglein 2)
- ARHGDIB (Rho GDP dissociation inhibitor beta)
- ATP6V1D (ATPase H+ transporting V1 subunit D)
- EIF1AX (eukaryotic translation initiation factor 1A X-linked)
- CDHR1 (cadherin related family member 1)
- KXD1 (KxDL motif containing 1)
- AQP1 (aquaporin 1 (Colton blood group))
- KLHL21 (kelch like family member 21)
- ERLIN1 (ER lipid raft associated 1)
- MELK (maternal embryonic leucine zipper kinase)
- ARF4 (ARF GTPase 4)
- COL4A3 (collagen type IV alpha 3 chain)
- GOLGB1 (golgin B1)
- C3 (complement C3)
- CALML4 (calmodulin like 4)
- DEGS1 (delta 4-desaturase, sphingolipid 1)
- AMT (aminomethyltransferase)
- ABCF1 (ATP binding cassette subfamily F member 1)
- BLOC1S1 (biogenesis of lysosomal organelles complex 1 subunit 1)
- ESRRA (estrogen related receptor alpha)
- ALDOB (aldolase, fructose-bisphosphate B)
- CTNND1 (catenin delta 1)
- HIRA (histone cell cycle regulator)
- COPS8 (COP9 signalosome subunit 8)
- COMT (catechol-O-methyltransferase)
- ACTL7A (actin like 7A)
- COL19A1 (collagen type XIX alpha 1 chain)
- CAMK2B (calcium/calmodulin dependent protein kinase II beta)
- PGM1 (phosphoglucomutase 1)
- BNC2 (basonuclin zinc finger protein 2)
- ANKRA2 (ankyrin repeat family A member 2)
- GPRASP3 (G protein-coupled receptor associated sorting protein family member 3)
- DDR1 (discoidin domain receptor tyrosine kinase 1)
- AGPAT4 (1-acylglycerol-3-phosphate O-acyltransferase 4)
- ASCC3 (activating signal cointegrator 1 complex subunit 3)
- AGK (acylglycerol kinase)
- RBM6 (RNA binding motif protein 6)
- AMZ2 (archaelysin family metallopeptidase 2)
- PHGDH (phosphoglycerate dehydrogenase)
- RFC2 (replication factor C subunit 2)
- ABCC6 (ATP binding cassette subfamily C member 6)
- DENR (density regulated re-initiation and release factor)
- GLI2 (GLI family zinc finger 2)
- NGRN (neugrin, neurite outgrowth associated)
- EID1 (EP300 interacting inhibitor of differentiation 1)
- ATG12 (autophagy related 12)
- ZNF862 (zinc finger protein 862)
- CRB1 (crumbs cell polarity complex component 1)
- CAPNS1 (calpain small subunit 1)
- CD86 (CD86 molecule)
- CEP290 (centrosomal protein 290)
- KCNN4 (potassium calcium-activated channel subfamily N member 4)
- SCARB1 (scavenger receptor class B member 1)
- FEV (FEV transcription factor, ETS family member)
- BMAL1 (basic helix-loop-helix ARNT like 1)
- SGCB (sarcoglycan beta)
- CAPRIN1 (cell cycle associated protein 1)
- DAXX (death domain associated protein)
- COL9A2 (collagen type IX alpha 2 chain)
- PTK2B (protein tyrosine kinase 2 beta)
- STAT5B (signal transducer and activator of transcription 5B)
- GPR161 (G protein-coupled receptor 161)
- IGHM (immunoglobulin heavy constant mu)
- CAPN9 (calpain 9)
- CHP2 (calcineurin like EF-hand protein 2)
- AQP7 (aquaporin 7)
- ABCC5 (ATP binding cassette subfamily C member 5)
- B3GALT1 (beta-1,3-galactosyltransferase 1)
- CDC42EP4 (CDC42 effector protein 4)
- HESX1 (HESX homeobox 1)
- FBXO5 (F-box protein 5)
- GGCX (gamma-glutamyl carboxylase)
- ARHGAP35 (Rho GTPase activating protein 35)
- GFI1B (growth factor independent 1B transcriptional repressor)
- EHD1 (EH domain containing 1)
- NUP62 (nucleoporin 62)
- FBXO11 (F-box protein 11)
- ADAMTS2 (ADAM metallopeptidase with thrombospondin type 1 motif 2)
- GRK5 (G protein-coupled receptor kinase 5)
- ATP2C1 (ATPase secretory pathway Ca2+ transporting 1)
- CYP2D6 (cytochrome P450 family 2 subfamily D member 6 (gene/pseudogene))
- SUPT20H (SPT20 homolog, SAGA complex component)
- FMO5 (flavin containing dimethylaniline monoxygenase 5)
- SKIC2 (SKI2 subunit of superkiller complex)
- USP14 (ubiquitin specific peptidase 14)
- SOX11 (SRY-box transcription factor 11)
- ACADL (acyl-CoA dehydrogenase long chain)
- IL4R (interleukin 4 receptor)
- ARHGAP25 (Rho GTPase activating protein 25)
- ATP5MJ (ATP synthase membrane subunit j)
- KAT6A (lysine acetyltransferase 6A)
- COL11A2 (collagen type XI alpha 2 chain)
- CYP2A6 (cytochrome P450 family 2 subfamily A member 6)
- FAM13A (family with sequence similarity 13 member A)
- SMYD3 (SET and MYND domain containing 3)
- FBRS (fibrosin)
- CIB2 (calcium and integrin binding family member 2)

Gene set: CPC015 A549 6H-mitomycin c-10.0
